CRCGN017_MCF10A.WT.HP_24H:O11
Homo sapiens, Harmonizome dataset Carcinogenome Chemical Perturbation Carcinogenicity Signatures

5-methylchrysene 32.63 um perturbation at 24 h in MCF10A.WT.HP (Carcinogenome)

Set type: small molecule perturbation
Association: gene-small molecule perturbation associations by differential expression of gene following small molecule perturbation
Measurement: gene expression by L1000 assay

Increased expression (342):
SNAP25, SLC37A4, PRODH2, STMN2, SNAP91, NEFL, NEFM, APOM, RBFOX1, OLFM1, SYN1, SCG3, CUBN, NOSIP, NSG2, RGS7, TAGLN3, SYT1, SV2B, GNG3, TIMM17B, NEFH, RALYL, EGF, FABP1,
HAO2, CRYM, HOXA3, SH3GL2, DPEP1, XPNPEP2, LGI1, NVL, ACOT2, MRPL37, UMOD, GBA3, SLC6A1, SLC12A5, TRMT1L, SLC6A13, DAO, NPHS1, VSNL1, ZBTB5, UPB1, PBLD, AFM, NMNAT2, INA,
G6PC1, NPHS2, ATP6V1G2, PAF1, SLC17A4, KNG1, ATP1A3, ARHGEF9, ACTL6B, CLCNKB, DPYS, A1CF, SLC22A8, SULT4A1, ENTPD5, BHMT, RNF186, DDO, BPHL, NR1I3, TMEM176B, DDC, FRRS1L, HPCA, SERPINA7,
TMEM35A, TMEM176A, SLC22A6, TENT4A, RAB21, ALDH8A1, SNCB, IQSEC3, FTCD, GPC5, CHRNG, GABRG2, KCNJ16, ABCC8, SERPINA6, KL, CDHR5, HOXB5, CIAO3, CYP4F2, PDYN, MMP17, PDZK1, ALDOB, WIF1,
TERT, SLC17A7, KLHL3, TMPRSS6, CD80, ELAVL4, AP3B2, MAPK10, DDX25, PLG, EHHADH, ARSF, PKLR, ADAMTS13, GNG4, CPNE6, DDN, AQP1, NCDN, HAAO, NAT8, NGRN, CYTIP, GHITM, CROT,
SLC22A2, GRM4, TCN2, PPFIA2, SFRP5, ACSM2A, TAC1, PROZ, GABBR2, CCL1, ARSA, HINFP, TPSG1, SLC5A12, FMO1, CYP4F8, SLC22A7, SLC13A1, CFHR3, AOC1, PHAF1, GAL3ST1, MT-ND5, CNTN1, DOC2A,
KLF15, FOXD2, CACNG3, SRGN, LAMP5, MTARC2, DOC2B, SEZ6L2, HSPA12A, HAMP, TAB1, TDO2, DFFA, GJD2, RUNDC3A, PTPRN, HEYL, B3GNT3, PSMB9, TRAPPC6A, KCNIP1, RAB3IL1, NECAB2, ARMCX5-GPRASP2, GABRA1,
GATM, ABHD3, IL25, TRPM3, TM4SF5, POLH, ZNRF4, CADM3, GPA33, ALOX15B, LMAN1L, RTN1, RSPH6A, CCNP, SGPP2, GNRH2, BRME1, GRINA, CA7, CRYBB1, KIF1A, TENM1, KCNJ1, EFCAB6, MLLT3,
BRINP3, PCSK2, NAP1L2, FRZB, RCL1, XRCC3, SERPINA4, EMX1, LRRC19, LOC124900193, CEP15, ARR3, SLC18A3, MICU1, RAB33A, ADM2, ZG16, HSD17B8, GEMIN7, ITIH1, LRP2, DMAP1, TCEAL1, ZKSCAN3, STARD8,
BCAN, CDX2, TUBB2B, PTGDS, MFSD12, CISH, METTL4, RAB43, SPARCL1, CTRB1, MOGAT3, PARM1, TRIM10, ARHGEF17, MSH2, PAX6, CNTFR, SAMD4B, CD38, CYBC1, SEZ6L, KCNH2, PRUNE2, RENBP, NEUROD2,
SSTR2, PNMA2, TRAPPC4, SYP, BRINP1, FGFR4, GRIA4, FPGT, FANCG, SLC17A1, STK38, GGT5, IER5, SEMA4G, HMBS, CES3, HPR, MOB3B, IL12RB1, SCG2, SCIN, LMO3, CEACAM7, SLC7A9, ANK1,
H2AC6, NRIP2, TDP2, LIME1, BSN, C8B, KHK, SPOCK3, ADAM11, ALX4, CD86, NCAPD3, PROP1, SCAMP5, PCSK1, SERPINF2, GABRD, RTN2, RNF170, TAPBP, TBCC, PHF24, YIPF4, DYNC1I1, EPHX2,
AIRIM, CA4, GPRASP1, HLA-DOA, RAB29, AQP2, GUCA2A, MSI1, CA10, ATP1A2, INKA2, FAM246A, CNGA1, TCEAL2, BEX2, B4GALNT1, METTL25B, DNASE1, TUBA3C, ACSL6, C5, KCNAB1, HCRT, IFT46, FRMD1,
SCN3B, CRYGD, PCSK1N, DDX10, RHAG, ADAM23, SLC26A1, JRK, MAOB, FGL1, PAH, CYP4A11, SMIM40, KLK2, PHYHIP, CDHR2, EEF1A2

Decreased expression (98):
FABP5, PMM2, PFN1, COPS7A, CAB39, TLCD3A, CD81, UQCR10, DHX29, RALGDS, PLTP, PGC, WDR1, SLC9D1, PIAS3, ODAM, MAP3K1, GCNT1, TGFBR2, PSRC1, RPS5, CSK, SCAF8, SYPL1, CDK2AP1,
DNM1L, SACM1L, NRBF2, AKT1, YAP1, TRIP12, RFC2, TNFRSF1A, BIK, DHRS7, MRFAP1L1, EEIG1, LOC128031832, CLPX, CLIP4, COQ2, PCTP, BUD31, CDC20, CST3, P2RY2, COPG1, MLF2, PYGL, LRBA,
SLC35H1, SEC16A, CD5, ADIPOR2, RPL6, ARHGAP17, TCN1, RESF1, SMARCD3, GYS1, RAD51C, RPL18, MAP7, SNX7, RPL11, GIGYF2, FKBP10, SBNO1, GNAI1, MYO6, DSE, LOX, MAPK6, BCL7B, TM9SF1,
CORO1C, SRRD, RAB22A, RAB38, CLDN18, NCBP3, IFT52, ZNF384, TMEM214, MUL1, PITX2, BIN3, HSPA1A, ZBTB24, ESRP1, PHKB, ILK, MLYCD, CWC25, PHF11, CLTC, UBE3C, RPS17
